# BA-84-WN26_1uM (part 2 of 2)

Organism: Homo sapiens
Source: Harmonizome dataset NIBR DRUG-seq U2OS MoA Box Gene Expression Profiles
Set type: drug perturbation
Association: gene-drug perturbation associations by differential expression of gene following drug perturbation
Measurement: gene expression by RNA-seq

Dose=1uM, Triptolide, from Tripterygium wilfordii, >=98% (HPLC), solid, ERCC3 (TFIIH subunit) targeting ERCC3 (Novartis, 16220015)

Decreased expression, continued:
PAQR4, CDC25A, CDK11A, HMOX2, PUM1, COA4, TRMT10C, KLF10, SLC12A9, BRIX1, AHNAK2, R3HCC1L, TTF2, PTCD3, ELP3, ZNF174, UPP1, TBP, ERCC3, ZFYVE21, TBCCD1, KMT2E, C2orf42, PPY, RTL10,
VEZF1, ZNF16, TIPE1, SNAPC4, PACSIN2, TRIP10, FKBPL, PMPCB, ZBTB22, CDV3, MOB3A, FOXD1, RUSC1, DNAJC5, HRCT1, AK8, ZNF207, SQLE, UBIAD1, TRMT2A, IGBP1, CCDC71, RAB11FIP1, MRPL38, RFWD3,
ZNHIT2, RGMB, FZR1, LTV1, RPP30, NR1D1, CENPO, ZNF316, IMMP1L, NDC80, GIGYF1, AP4B1, HOXA11, ZMYND19, ORC6, DDX3X, TCHP, AP1M1, HILPDA, TBCC, PRKRIP1, RNF216, NR2F2, ING4, ATXN1L,
MKI67, POLR3D, PCYT1A, STAM, TYW2, RBM42, MED10, ALKBH3, TEF, PNN, MRPL20, RPTOR, AP3S2, YLPM1, DNMT1, RPP14, METTL17, KLHL25, NFIL3, LTO1, RBM14-RBM4, DHX37, APTX, MAP3K14, TNFAIP1,
NAB2, NSFL1C, DPH7, ZNF791, RHBDD3, RANGAP1, REXO4, KAT7, OGA, FOSL2, TENT4A, MRPL40, TMEM70, MED12, SYNPO, UBN1, USP19, GAR1, MAU2, NTHL1, ARF6, EZH2, TUBA3C, EPOR, ATG3,
PIAS4, MMADHC, AUNIP, NOP56, SLC2A3, ZNF250, MRPL55, CLTA, AFTPH, FBXL3, VPS39, GADD45A, TRADD, ANAPC7, GLI2, SMAD6, SREBF1, TSLIG3A, RCCD1, SPEG, RNF24, CAND1, TRIM39, ATF3, RBM6,
ZNF747, ARHGEF40, RHNO1, PRPF38B, MCM10, DHX8, STK17A, SIK2, IPO13, C15orf61, HMCES, ZFAND2A, INSIG2, CHSY1, PIP5K1A, MPST, PPHLN1, NMT1, BAZ1B, ZFPL1, ZNF71, OPA3, FAM47E-STBD1, PEX11B, HERC4,
RBM38, POLR2B, RNF31, GABPB1, GTPBP4, GNAZ, POM121C, UTP14A, HDAC7, RIMS3, ZNF410, DTYMK, CEP131, MARK3, EID2B, RARA, FNBP1, CROT, KIAA0232, TROAP, ZNF260, TUBB2B, MRPL17, ZW10, MDC1,
HSD17B7, ZNF133, SOX17, RAB9A, MEX3A, ZFHX4, TIAM2, C4orf46, MB21D2, SH3RF3, RAPGEF2, SPTLC2, CKAP2, CACNB3, CUEDC1, KDM5A, CNBD2, PPP1R10, FLCN, EIF5B, EMC9, ZSCAN9, PEX14, RAB11FIP5, TGFB2,
GATAD2B, MED22, ZNF644, GPATCH4, BCL11A, FOXS1, PHC2, EPHB3, ALKBH2, TBPL1, ARHGEF10L, FANCA, SMTN, TSR1, TBC1D2, BAZ2A, MN1, RALGAPB, UBE2G1, TIFA, EAPP, ZNF691, MPHOSPH6, MLXIPL, LPCAT1,
SWI5, ENDOV, YARS2, RBM15B, DKC1, ARHGEF17, COASY, TELO2, GPKOW, NAGK, DYNLL2, ZNF134, PPP1R26, SFT2D3, AP5S1, SNUPN, KLHL42, SMNDC1, HS6ST1, MED4, SOX12, LENG1, CDK9, XRCC1, MRTFB,
PDE4A, MED25, NCAPD2, NSMCE4A, KIF2A, TCEAL2, CDC25C, COA3, FOXF2, FOSL1, HES6, TEDC1, NRF1, PHF20, NCALD, DENR, SSC4D, C1orf198, PDE12, ZNF32, LAMTOR3, YJU2, ACTR1A, SPRED2, TULP3,
PDP2, SIRAL2, USP42, CCDC97, DPEP2, MKRN2, NUSAP1, RASSF4, CUL1, ZNF598, CDK13, SUGP2, NLRX1, MRPS18A, E2F2, INKA2, FANCF, DAB2, PIGC, SLC30A1, MCRS1, POC1A, RAB18, CDC27, PATZ1,
FBXO5, CPT2, SNX8, ACD, CSK, OSBPL5, LIN9, TXNL1, DDX6, RELA, ZNRD2, MKS1, GPATCH11, SLC25A44, SACK1G, WNT11, DBF4, BAIAP2L1, U2SURP, IFT22, MAP2K3, LMTK2, CIAPIN1, BTN2A1, GDF15,
PIDD1, RNF169, DERL2, SLC25A25, ZKSCAN5, SP100, VDAC3, POLL, MTG2, CARHSP1, BET1, SERPINB6, OTUD3, SNX21, PRR5L, CHMP6, DDX51, GPRASP2, ZNF787, ETAA1, CCDC134, FAM20C, WDR46, WDR70, CASP3,
GATAD1, ARID5A, WASHC2A, HSF2, THUMPD2, VPS72, CBY1, GGA1, LCTL, DNMBP, CLK3, HMOX1, IER5L, UAP1, DUSP7, AKIRIN2, KAT14, FEM1B, HMG20A, RABL3, PFKFB4, CCDC9B, MOV10, CC2D1B, CHMP1A,
NIFK, TARBP2, PDE7A, ENKD1, VLDLR, ZBTB17, NUDC, PWP2, HNRNPD, APPBP2, RIPOR2, SSBP3, RRP9, PANK4, IFNGR1, RMND1, PYDC1, SH2B2, DDX5, COG3, WDHD1, METAP1, VEGFA, BHLHE40, TINF2,
PIAS3, PPP4R3A, TBC1D10A, REPS1, HSPA14, THAP4, RDH14, SCAND1, NISCH, NIF3L1, CYB561D2, SON, UBAP1, AMOTL1, RAB5IF, AGO2, SPAG7, TIMM44, MRPS5, MAGEH1, PPCDC, THEM6, CEP95, DTD1, SLC25A32,
FAM110A, SF3A3, STK17B, PXMP4, PGF, RAB7B, SNRPG, EXOSC3, CSE1L, UBAP2L, LSM8, RTKN2, PABPC1L, BFAR, RAB1A, ZNF3, NAT14, TUT4, MRPL57, NUDT2, GINS1, NFKBIZ, RAB10, NELFA, TRIR,
MED31, RNF121, SMIM26, SV2A, ARHGAP19, TRIM3, ST20-MTHFS, LCMT2, MSH2, INTS9, TMEM39B, BLM, ANKRD52, UBL4A, ZDHHC7, WDR43, MORF4L2, USP24, NLE1, DVL2, KRIT1, ICE1, PANK2, ELP5, S100PBP,
TUBGCP5, SPTY2D1, YEATS2, MAPKAPK2, ACAD9, CLCN6, MAP3K4, KDM2B, DTNBP1, PTPN21, FLYWCH2, GTF2E2, DNTTIP2, ZNF83, CENPL, ERBIN, KCNG1, TMEM187, DDIAS, EXT1, ZC3HC1, METTL4, PRPF38A, WDR6, UBE2R2,
PHETA2, SKI, MTREX, ZYX, KIF7, CEP85, RMI2, CTU1, TPR, SLC2A1, TLR4, ZSCAN18, TP53BP2, LZTS2, TUBD1, C9orf85, SEH1L, ATMIN, AGO3, BRD1, POLR3A, MED27, SRGAP2, GIGYF2, ASDURF,
VMP1, LBX2, PRICKLE2, MYO18A, LRRN1, KREMEN2, FBXL15, ZFPM1, GSK3B, UBE2O, LANCL2, MBD1, BUD13, FIZ1, MRNIP, CBFA2T2, METTL3, AZIN1, RMP64, TERF2, CACFD1, MTFP1, ATG4B, PLCD1, SRSF6,
CCS, CDKN3, MPHOSPH10, BICRA, AREL1, ZNF33B, CAB39, EHD1, ZNF283, RAB8A, TRAFD1, SPHK1, STX18, LIN7B, ARHGAP10, TRRAP, NANP, CCDC167, DDI2, TNRC6B, EP300, KDM1A, CDC42SE2, CAPRIN1, GTF3C1,
FAM50A, ACSF3, LDB2, SLC39A3, SPC24, CCSAP, RASSF1, CNOT10, RSPRY1, TFB1M, SMAD7, AP5Z1, NCKIPSD, GSPT2, SMIM15, UTP3, RNF138, MCMBP, NIPSNAP2, TP73, YAE1, FZD5, FLT3LG, CPSF2, FBXO31,
NUP98, WNT6, PELP1, PWP1, GSKIP, ZNF547, MYD88, ZNF444, CCDC93, CLUH, PVR, GLIS2, STRA6, ZNF830, ACKR3, ARHGEF26, RECQL5, ASF1A, TERF2IP, COQ9, SF3B3, CLDN4, TMEM222, MYO9B, MFHAS1,
YWHAG, RNF166, PRAG1, CBX8, TAOK1, SENP6, DEPDC5, NINJ1, PHGDH, COIL, GUCD1, YY1AP1, IKBKB, RPUSD4, CBLL1, ZNF22, PHKG2, PLPP1, TUBGCP3, GOPC, MED9, COX10, EIF4B, TESK1, SYDE1,
MIOS, ZNF514, AHNAK, LPIN1, TUT1, PILRA, TMEM79, RNF115, RIOK1, INO80B, NRBP1, PDCL, POLR1A, ARIH2, LGALSL, CRKL, GGNBP2, MRM1, ARFGAP2, G3BP2, STRADA, SRRM5, TMEM68, RUNX2, ATRIP,
LMNB1, NOL7, OSBPL2, RBMX, ADO, POLD4, ORC5, TMEM18, NPRL2, MSANTD4, GCLC, MAP3K7, RBMXL1, NAA15, FOXO6, STX3, USP30, ALS2, USP48, ATXN7L3B, TFCP2, UTP25, TNIP1, FAM174C, GMEB2,
ACCS, CENPA, MBLAC1, ATG2A, PIMREG, SGO1, EIF2B2, AKAP1, TEFM, SERPINB8, ELOVL6, METAP2, STAU1, SNRNP35, PRR5, MCM6, LETM1, NFYC, RNASE3, EIF4G3, HMGCL, OTULIN, MOSPD1, MTUS1, DYRK2,
CDK1, NOTCH2, FNTA, GSE1, G2E3, KPNA6, SDR42E1, RPUSD3, NEURL1B, LRP6, INTS4, BNIP1, NES, ZNF512, C21orf91, ARHGEF2, SRI, EIF2B4, INAFM1, SRPK2, AATF, USP13, DHX33, JOSD1, AASDHPPT,
STARD13, CENPM, REV1, PTGES2, ERBB2, RAB35, NR1H3, SGMS1, TLE3, SCX, ASB6, RBM10, PUSL1, SIPA1, IREB2, SIRT6, TMEM243, NVL, MPHOSPH9, ENDOG, NUAK1, CSTF2T, FBXL12, MISP, TRIM33,
RUNX1, KATNA1, TRIP11, BANP, ETF1, PRIM1, PDLIM1, MARCKSL1, KDM4B, DDX55, ANKRD54, RBM48, TRIB1, NAF1, CC2D1A, RPAIN, UIMC1, MRTFA, GTF2H4, PLCG1, NAA30, LETM2, ZBTB45, PPP6R3, CASTOR1,
B9D2, TBC1D14, RBM4B, VIRMA, TEDC2, INIP, ERN1, DDX11, MTERF1, ZMYND8, KRT80, REST, AIMP1, ARG2, RAB2A, SCHIP1, USP35, CTDSP2, DHODH, GMEB1, CHD8, PCBP4, APBB2, POLR1B, PTPN1,
ARID3A, ALG2, BORCS6, ELL, ANP32B, ZNF75A, CCHCR1, DDX42, FBXO11, LDLR, WDR41, PYCR3, PPP2R5E, AHSA1, PLAA, LRIG3, SLC10A3, MRGBP, CDC42BPA, C12orf43, DXO, TRAPPC12, FAM161B, SF3A2, TMEM203,
UBE2K, MED7, NKAPD1, MED11, AAMDC, TRAF6, RAB34, RPRD2, DNAAF2, DHX32, ADGRG1, NCF2, NEDD9, TTC1, METTL2A, NUBP2, RSBN1L, LMO4, ZSCAN32, EME1, CCDC24, PI4K2A, NUDT9, ID2, BCAS2,
IFRD1, UVRAG, DEMA1, ASCC3, HINFP, RAB5A, PRMT6, SAMD4A, AVL9, CSTF3, TTI2, NTPCR, AKAP9, TFG, CCDC28B, CD70, CENPW, RNF217, CNOT11, NBPF1, PSEN1, BRF1, TAB2, LSM6, GPATCH8,
CPSF3, ZNF667, PES1, GOSR1, CDC42EP2, USP37, CRNKL1, DIS3L, APBA3, RBM26, SNAPC1, HSPA1B, CTNND1, HMGXB4, ZNF146, TTC23, SSB, ABHD17B, DCLRE1C, ASH1L, PEX16, NFYA, D2HGDH, CHKA, DDX20,
PHF1, NCDN, PHLPP1, IGSF9, EEF1AKMT4, UBALD2, SMURF2, HNRNPU, SMPDL3B, MYO1B, TNIP2, BEND7, GEMIN6, ZNF24, ZNF404, MAP7D3, KIAA2013, DAPK3, BORA, ZBED5, STARD8, NDE1, CHST10, ZNF239, DSTYK,
C11orf96, PCGF3, JARID2, ELMO3, FAM217B, FHOD1, FLAD1, ACSL3, PSMC5, RNF149, MSL1, COG8, TWIST2, DOLPP1, HNRNPA0, PREB, TMEM184C, TBC1D20, ZNF317, CEP72, HEATR6, MDM4, GMPR2, DHX34, MAFF,
ZNF189, BCL2L1, FOXK2, VRK3, RBM15, PPP1R9B, GATD1, PPIL2, TBK1, ZNF496, CNTROB, TRIM7, NDEL1, GNPNAT1, RNF19B, CLCF1, ZNF26, MRPL12, WTAP, ZNF12, TAF4, ANP32A, SART3, POLRMT, DNAJB2,
ZFAND6, SAP30, MAEA, TMEM39A, VGLL2, ETV6, MTMR9, TNFRSF10B, KANK2, SH3D19, C11orf71, SFR1, NUB1, DCAF1, PHIP, TUBB6, TIMM17A, PDCD2L, DYSF, TOPBP1, TBC1D7, DNAJC2, GZF1, DOLK, SHROOM3,
CDK5R1, E2F6, RAB20, CCSER2, PIGV, TRAF4, THOP1, BCAR3, TIMM8A, SCAF1, SLC1A5, CCDC22, TMEM170A, FBXO44, LYAR, CYTH2, ZSWIM6, TSKU, THUMPD1, WDR19, STRIP1, NDST1, PDE4DIP, RBIS, SAFB2,
THAP3, GCLM, CARD8, COMMD7, PPP1R2, SETMAR, LIN54, SGF29, TBC1D22B, SLC35E3, GPR39, ELFN1, HEMK1, TRMT61B, SACK1H, BORCS5, LGALS8, BTBD7, LAMTOR4, DHX57, WDR48, INO80E, TMED8, MPP3, KLHL9,
PPRC1, NOL8, PPARA, ZNF827, PIGH, MXD3, CASK, GJB3, ZSWIM1, ARGLU1, PIK3R3, HMGCS1, ZNF623, ARFGAP1, SLC67A1, GNPTAB, ZNF211, ZNF473, UTP15, TCF7L2, SCLT1, ZNF706, WDR18, XRCC3, MCAT,
ZBTB35, HGH1, RYBP, UAP1L1, FBXW7, FBXO42, XYLB, NCAPG, MPG, SDR39U1, MRI1, ZDHHC6, STARD10, INCENP, KIAA1143, EMSY, TTC9, ASB8, PRDM2, ZBTB42, NRAS, FAF2, TGFB1I1, ROCK2, RDH13,
COLEC11, PMAIP1, GFOD2, SEC24B, MDM2, FANCG, ZC2HC1A, GALNT17, NFKBID, EXOC3, LSG1, TEPSIN, GLI3, MTFR2, DCP1A, RAD18, ZMYM3, AJUBA, HERPUD2, TAOK2, MPV17L2, TREX1, AIFM2, MLLT1, NAGPA,
APH1B, GATA4, DGKD, ZNF326, TSLIG2, EIF2S1, THAP8, RNF168, EZR, ABL2, ING3, TTC31, SCO1, MAGED4B, RAB22A, RAB11FIP4, OBSL1, SFXN5, GID4, RFT1, CNST, MTO1, TRIM13, RSRP1, RIPK2,
ZBTB48, ANKRD49, ZNF529, CUL2, HUS1, CDKN2C, PHF12, MINK1, WARS2, NUF2, NLN, UNC50, EHMT1, PLPP3, PPP1R12A, CUL3, NUP160, RAMACL, FBL, MED30, PRKD1, STX17, TNK2, LINS1, SRRT,
SHOC1, SERGEF, KDM2A, BCL3, TXLNA, RHEBL1, KTI12, NEK2, LRRC1, SSBP2, LSM2, TTC8, ARFIP2, HOXC11, NOC3L, BTBD3, ANAPC1, ABTB1, SOCS1, MAF, MDFI, RNF8, SPSB1, CRK, PARP14,
SEC14L1, SUOX, ZNF662, PANX1, INPP5J, INPP5D, BDNF, SH3RF2, ZNF426, SMAGP, CARMIL2, ALKBH7, RHOBTB1, SYNGAP1, WDR59, TRIP12, LIN52, GMPS, CDK7, RFXANK, TMEM138, POU2F1, GEMIN2, MZF1, ZSCAN21,
MIER2, DHDDS, TIMM21, ULK1, CCNK, PDE6D, BRAT1, CCNG2, PLEKHG4B, SIX5, MAFA, SF1, NOL9, RNF25, MOCOS, F12, AGAP6, ERCC6L2, RABGAP1, DAB2IP, PRPF6, ARIH1, SEC61A2, ZBTB3, TSC22D2,
NIPSNAP1, RIN1, CENPI, SLC26A6, AXIN2, KHDRBS1, IGF1R, BRICD5, IFT27, CHST3, FASN, FRMD5, ZNF549, RGPD8, CCAR2, ATG7, CHCHD4, ATP6V0D1, DCAF16, GCNT1, JDP2, SCD5, TAF3, HSPBP1, TMEM92,
ERC1, ARHGEF11, DAND5, ARMC6, AK6, CDKN2D, UBE2L6, GEMIN5, SLC27A3, EIF2B5, ZNF248, NCOA7, SYT17, IQSEC2, ZKSCAN2, DHX16, EIF4E, GUF1, WDFY2, MSMO1, YBEY, USP3, SLC22A17, PLEKHF1, TRMU,
TIAM1, NUP88, SH2B3, KCNMB4, KRT34, IPPK, ARHGEF28, MRTO4, XRRA1, NCOR2, DNAJC11, FAM110B, GPHN, PITHD1, ZNF584, COPS2, KLF11, JMJD4, SPOP, NSDHL, USP38, CEP57, CCDC107, ZNF641, EXOSC6,
COL12A1, RABGGTA, EFNA3, TTPAL, PLXNB1, FRS2, C2orf69, ZNF324, KLHL12, WDR24, PTPN3, TCEAL9, EPHB4, TRABD2B, NUMBL, MAGEA3, PANK3, C19orf44, YWHAH, EIF3J, COG2, NRIP1, AMOTL2, CLDN15, PMS2,
PER1, RNF111, FDXR, TRO, IARS2, ZNF780A, EML4, NR4A1, UBA2, NUDT19, CASP7, STK24, SETX, TRAF5, DPP3, TRIM6-TRIM34, C1orf52, TAMM41, FAM120C, ZRANB2, NOTCH2NLC, RERE, UBR2, TCF12, C19orf73,
WDR89, TTLL4, ZNF587, EIF6, SUPT20H, DNMT3A, GDAP2, SMARCAD1, LEMD2, ASPSCR1, TAB1, ENC1, KIF14, CCL3L1, SNIP1, S1PR3, RAB8B, ZBTB26, UBE2J1, NADK2, RRAGC, SPG7, ANAPC2, ZC3H18, MEAK7,
ACTR8, RAB14, SYNRG, SLFN12, QTRT2, HTD2, NCOA3, VCP, MEIS1, TICAM1, ITGA7, RNF185, ECSIT, EDRF1, CNPPD1, RUVBL2, HMGCR, RCHY1, NUP35, RNF187, GPATCH3, GP6, BCORL1, PAPOLG, ZBTB24,
GDNF, POLR2M, ZNF740, SLC35E2B, COQ3, SRRM1, CMIP, DHRS13, ZNF202, CNKSR3, LACTB, RGS12, STX1A, KBTBD6, RNF40, SPIRE2, PKN3, RNF135, DCHS2, PRPS2, GOLPH3L, CPTP, ENOX2, PCK2, RBBP5,
TCEAL4, CENPE, PITX1, ZC3H10, PALM3, IKZF5, ANKRD17, L1CAM, QTGAL, SLAIN2, WDR73, RAB4B, SATB2, MAX, TAF15, TIGD5, CYTH3, ATL3, ST7L, HR, POLM, MAP2K5, HOOK2, ANKMY2, DDX50,
FXR1, PRKD3, IMPA2, CLINT1, LYPD1, RPL23, EXOC1, BNIP2, ARHGEF3, HOXD11, SPECC1L, KIF18B, INPP5E, KHK, RELL1, RASGRF1, OSGIN1, RAD51AP1, KMT2B, DCAF7, ARL5B, TRMT6, ERCC6, SLC71A1, MAPK8IP1,
PCGF1, ZNF678, SMAD4, TAF6L, DENND4A, ZMYM1, LYRM2, C3orf38, TGIF2, SCAF4, PJA2, SCML2, ZDHHC5, ERCC6L, RPL39L, NPM3, ZNF627, TEX264, RPUSD1, ZNF692, CLIP3, ASTE1, CPLANE1, FAM32A, RANGRF,
RASGEF1C, SRP54, ACP6, CLTCL1, ADRA1B, ZSCAN25, PITX2, MBD4, MNT, MAGEA12, KCNH2, NPR2, ZNF8, ANG, ASH2L, PBDC1, GMPPB, HSPA5, CDC42SE1, HOXB13, MYNN, MAFG, TMCC1, TMEM131L, SESN3,
SULT1A4, KLHDC10, SMURF1, KRI1, ANKRD13B, C1orf56, CDR2, PHLDB2, LMO1, NKX3-1, WNT5B, VRK2, SLK, PRRC2A, HECTD4, ZNF140, NPLOC4, LAMA5, INSIG1, DHX36, TMEM51, WASHC2C, FOXK1, ZNF672, TARS2,
CASP2, SATB1, TMEM263, CSTF2, WDFY3, SDK1, PLEKHO2, SMAP1, BAG5, TIGD3, STK38, SESN1, BRD4, TMUB1, INO80, BCL11B, MUC3B, ZNF580, ZFAND2B, DCAF5, DHX30, ZNF280D, ZUP1, THADA, SLC66A1,
ZNF311, TLCD5, ABCD4, SMOX, PICK1, HTR1D, MMS19, LZTS1, CAMSAP2, RAB3GAP1, MYLK, NFATC3, INHBE, HOXC6, TBC1D23, DMAC1, UBXN4, IRX3, NACC2, ODF2L, SREK1, ZDHHC11, TTLL1, PIK3R4, LMBR1,
SENP2, IMPDH2, ZNF609, RPL18, FADS2, PRR14, GTF3C2, ZBED2, GLCE, ARL4A, RRS1, SLC22A5, ARFGEF2, OCEL1, SELENOO, BACH2, RACGAP1, RB1CC1, EPHA2, ST3GAL2, PRKCD, RASAL2, ZIK1, RITA1, ACYP2,
FOXA2, FOXN3, TMEM41A, FN3KRP, OSBPL11, SNRNP40, RANBP2, TRIM62, ADORA1, CPAP, MTCL1, KIAA1217, NOVA2, ASPM, HOXC10, SMCHD1, NFX1, RBM25, GAPVD1, LZTS3, MMS22L, LARP4B, HMGXB3, MFSD2A, MAT2B,
ZNF586, EXOSC8, NKX2-5, CERT1, ANO2, PAAF1, SPATA2L, YEATS4, TOP2B, CGRRF1, SERTAD2, TIAL1, HUWE1, GIT1, ZNF76, MED20, MIS18BP1, CFAP73, CDCA7L, POMT1, ZNF697, MKRN1, INVS, RASA4B, CCDC32,
RAD54L2, ZNF516, INTS6, LCLAT1, NSUN3, XAGE5, AARS2, YTHDC1, PARG, WDR36, PCM1, ZKSCAN1, VPS25, NOL10, LRR1, PLEKHM1, SULT1A3, ZHX1-C8orf76, ZKSCAN8, PPP2R1B, TNRC18, DONSON, CMAS, AIFM1, MCM7,
ZC3H12A, LIME1, NUDT6, THRB, PAFAH1B3, SMC3, RRM1, HIP1R, DIPK1B, ZNF561, ARAP3, ZFYVE19, MTG1, UBE3A, SLC4A1AP, EPC1, EDN1, PNISR, SPINDOC, POLR3E, DIRAS1, NCKAP5L, ABHD8, DCBLD1, SLC25A14,
TRIM45, BCOR, MRPS27, TTC4, ZNF526, KCNK1, ADIPOR2, FSAF1, TRAF3IP2, PHF10, MTMR12, ZNF343, FAM156B, DUSP14, MXD4, RSAD1, ATG16L1, NLRP4, SPAG5, ASAH2B, PUS10, MLLT6, TBC1D17, MYLIP, COX15,
IPO7, LRCH4, TMEM80, FAM53B, CAMSAP3, UTP20, ZNF566, TOP3B, ZNF503, GIT2, KIAA0040, DBR1, CCDC186, ARHGAP32, RNF139, PPP2CA, AADAT, TGDS, OTUB2, ZNF77, RMND5B, MRPL3, CACTIN, HEXD, ZBED3,
TMEM177, VSIG2, ZNF451, FGF21, KCTD21, ZCCHC10, PRR5-ARHGAP8, MAP3K2, TOX4, PXMP2

Link: https://pubchem.ncbi.nlm.nih.gov/compound/16220015
